SA-84512
Homo sapiens, Enrichr library LINCS L1000 Chem Pert Consensus Sigs

Set type: genes differentially expressed after treatment with a drug or compound
Resource: https://maayanlab.cloud/sigcom-lincs/#/Download

Up-regulated or higher (248):
ABCC3 ABCC4 ACP6 ADA ADGRA3 ADGRL3 ADH5 AGRN AHNAK2 ALDH3A1 ALOX5 ANO3 ANXA3 ANXA4 APMAP APOBEC3A APOLD1 AREG ARHGEF12 ARPP19 AUTS2 B4GALT5 B9D1 BASP1 BBOF1
BHLHE40 BICC1 BID BNC2 BZW2 C1QA C1QB C3AR1 CA11 CAAP1 CAP2 CCL18 CCNB2 CD52 CDCA4 CDYL CEP57 CHEK1 CHIT1 CHST15 CIAPIN1 CLEC5A CLEC7A COG2 COMT
COQ9 CORO1A CPA3 CRCT1 CSF2RB CST7 CTSC CTSS CTSZ CX3CR1 CYP24A1 CYREN DAB2 DAPK1 DCK DFFA DIO2 DLD DMXL2 DOCK4 DSG1 DUS4L EFHC1 EFNB2 EHD4
EIF2S1 ENC1 EPHA4 EREG EVI2A FABP4 FAH FAIM FBXL2 FHL1 FOXE1 FPR1 FUCA1 FUT9 FXYD5 G3BP2 GALNT7 GLI2 GNAQ GPC4 GPR183 GPR88 GPRC5B GSTZ1 GUCY1B1
HAVCR1 HCLS1 HDC HMG20B HMGCL HMGCS1 HOPX IER5 IFNGR2 IL1B IL1R2 IL1RN IL7R IQCK IVL KCNJ15 KHDRBS3 KIAA0753 KIT KLK11 KRAS KRT1 LAMC1 LARS2 LCN2
LOXL2 LPL LTF LYPD1 LYPLA1 LYZ MAT2A MCTP1 MEIS2 MKNK1 MLLT3 MMD MN1 MREG MRTFB MSANTD2 MSR1 MTCL1 MTMR1 MUC5AC MYO1F MYOF NANOG NBEA NDRG3
NDUFA5 NME5 NME7 NPRL2 NR1H2 NRIP3 NUP54 NUP62 NXN PAAF1 PALB2 PDCD10 PDE4D PDGFC PFDN1 PIP PKP4 PLAU PLEK PLK1 PLPPR4 PLTP PMPCA PMVK POLR2B
PPARG PTPRN2 PUDP RAB13 RAB20 RAP2B RASA1 RASGRP1 REEP5 RGCC RGS1 RGS20 RHOB RIN2 RNASE1 S100A7 S100A8 S100A9 SAMSN1 SASH3 SCAND1 SCG5 SCO2 SDC4 SGSM2
SHB SIGLEC15 SIRT3 SIRT5 SLA SLC1A1 SLC1A3 SLC25A14 SLC35F2 SMAD3 SORL1 SOSTDC1 SPA17 SPRR2B SPRR3 SRC SRGN STAB1 STAP2 TBC1D2B TBC1D8 THEMIS2 THYN1 TIMM22 TLR4
TNIK TNS3 TPSAB1 TPSB2 TRAPPC3 TRPS1 TSPAN12 TUBB4B TUFM TXNDC9 TYMP TYRP1 UPK1B UQCRC1 UTP14A VAMP8 VPS72 VSIG4 VWF WDR19 WWC1 ZFYVE26 ZMIZ1

Down-regulated or lower (246):
ABCA8, ACTB, ADAMTS5, ADH1B, AEBP1, AGTR1, ALB, ALDH1A2, ALDOB, ANK2, APOA1, APOB, APOD, AQP3, ASPN, ATP1A1, ATP6V0E2, AZGP1, BEX1, BEX3, BTG1, C1S, C3, C4BPA, CAMK2N1,
CAPN3, CBLB, CCL20, CCL21, CCN2, CD55, CD99, CDC20, CDH1, CDH3, CDKN1C, CEACAM1, CEACAM5, CEACAM6, CEMIP, CES2, CLDN4, CLIC5, CNN3, COL11A1, COL11A2, COL2A1, COL9A3, CP, CR2,
CRISP3, CRISPLD2, CXCL12, CYB5R2, CYP1B1, DCN, DDIT4, DDX10, DLK1, DNAJB6, DST, E2F2, ECM2, EDEM1, EDNRA, EGFL6, ENO2, ENPP1, EPHX1, FABP1, FBLN5, FGG, FKBP9, FMOD, FOLR1,
FRZB, FXYD3, GABRP, GADD45B, GALC, GCH1, GDF15, GLG1, GLRX, GNAS, GPATCH8, GPC3, GREB1, GRIA2, GSTA1, HBB, HERPUD1, HLA-DOB, HMOX1, HNRNPL, HOXB6, HOXC6, HSD11B2, HSP90B1, HSPA1A,
HTATIP2, IFI44, IFI44L, IFI6, IFIT5, IGFBP2, IGFBP5, IL6, IL6R, INSR, ISG20, ITGA6, KDM5D, KIF5C, KRT19, L1CAM, LBH, LGR5, LOX, LPP, LSM5, LUM, LY6E, MAB21L2, MAGEA3,
MAGEB2, MALL, MAOB, MARF1, MBNL2, MFAP5, MFGE8, MGP, MIA, MLXIP, MMP11, MOCOS, MSX1, MT1G, MT1H, MT1X, MT2A, MTUS1, MX1, MX2, MXRA5, NCAM1, NDRG1, NDRG2, NEFH,
NFASC, NID1, NR4A2, NT5E, NUPR1, OAS3, OGN, OLFM4, OLFML1, OLFML3, OSR2, P2RX5, PCBP2, PCDH9, PCOLCE2, PEG3, PERP, PIEZO1, PIP5K1B, PLA1A, PLAAT4, PLAT, PLCL1, PLEKHB1, PLPP1,
PNMA8A, POSTN, PRAME, PRPH, PSAP, PTGES, PURA, RARRES1, RARRES2, RCAN1, RETREG1, RGS16, RGS2, RNF144A, RRAGD, RSAD2, RUBCNL, SCGB1D2, SCGB2A1, SCML1, SCPEP1, SELENBP1, SELENOP, SERINC5, SERPINA1,
SERPINA3, SERPINA5, SERPINB5, SERPIND1, SERPINE2, SERPING1, SFRP1, SFRP4, SH3YL1, SHC1, SLC30A1, SLC39A14, SLC6A14, SLC6A15, SLCO3A1, SNAI2, SOX10, SPOCK1, SPRY4, SRPX, STAG3, STC1, TBX3, TENT5A, TF,
TFF3, TGFBR3, THBS2, TIMP3, TMEM255A, TPPP3, TRIB2, TRIM2, TSPAN7, TSPAN8, TSPYL2, TSPYL5, TXN, TXNL4B, WFDC2, WFS1, ZC3HAV1, ZDHHC11, ZNF281, ZNF532, ZNF586
